# CXCR4 knockdown 96h MCF7

Organism: Homo sapiens
Source: Enrichr library L1000 Kinase and GPCR Perturbations
Set type: genes differentially expressed after knockdown, knockout, mutation or overexpression of the named gene
Resource: https://clue.io/

Up-regulated or higher (300):
NR5A2, TTC22, PYGO1, CFAP43, NAA60, ADGB, MGC13053, TBX1, RAG2, CMKLR2, ZPR1P1, SYCP1, EXOSC1, ACTB, CT62, FNDC11, DMP1, WNT6, FGFR3, ZNF639, TMEM127, SRC, GTPBP10, PRX, EML2,
LINC00588, NIN, GSG1, GCM2, EHMT1, SLC6A2, HNRNPA2B1, SNTG2, OR1E1, HTR7, TEX12, PIK3R4, RPL35, SLC35H1, SMCP, GJA9, DHX9, MKRN7P, HES2, IFNA2, ADCY10, CRACDL, GNGT1, CHML, SPATA31C2,
ZXDB, OR7E87P, LRCH4, IL12A, ADAM3A, NOX3, LLPH, HIF1AN, VENTX, OR10H2, PCDH11X, ZNF143, P2RX3, RPS8, GCNT4, LOC1720, PTPRJ, HEXA-AS1, RAB40A, BPESC1, GRTP1, IL26, TIGD6, MYO7B, RNF32,
ARHGAP28, AP4E1, DRD2, MSI1, DMRT1, ISG20L2, R3HCC1L, GNAT1, CYP2F1, ELOA2, ZNF224, FAM224A, RBMXL2, PTTG2, BCAT2, DNAJC28, DDX4, ELK1, RPL10, AKAP17A, MCF2L2, USP2, PRKACG, SOX30, CD4,
TRPC5, MTMR7, DUSP21, PRPS1L1, CDY1, ATP1B4, EVI5, NR2E3, CRX, JAK3, EEA1, TACR1, SLC5A2, VHL, ASIC3, TRGV5, CIITA, FKRP, CADM4, UCP1, SP3P, LOC646934, LOC57399, RNF17, GK2,
KRT18, SRY, LAMB4, CYP19A1, ZBTB33, LINC00837, CYLC1, SPO11, VENTXP1, OR3A1, PDE12, PCDHB17P, FLJ20712, CATR1, TEF, CYSLTR1, RFX3, ZNF692, HRH4, MEAK7, ADGRV1, ELL, ZNF674, OR2F2, CAPN10,
POU6F2, SMG7-AS1, PPIAL4A, ZIM2, ZNF407, SMIM2, UBE2S, CLCA3P, TMEM94, ZNF3, PDX1, ZNF749, MED25, LOC100130354, FAM182B, MORC1, GPR39, RARB, TREH, KCNJ9, CHRNB3, CCDC144A, IFNA8, ANP32CP, SPATA1,
CNOT4, SHCBP1L, RAN, USH2A, PAPOLB, GARNL3, IQSEC3, GPX5, LOC100287483, DYRK1B, OGFOD2, GPR6, GUCA1A, LOC100505960, CEP290, DUSP9, ERP29, CFAP68, EDRF1, KCNK13, ADGRF1, OPRM1, OPRPN, CCR4, RARS2,
OR2J2, FOXG1, HMGXB3, LOC51145, ZNF225, SPATA31F2P, NPY6RP, HIC2, APC2, KISS1, TAS2R7, SLC38A7, ZNF80, ACOXL, POFUT2, ACSBG2, PCDHA3, OR7E24, B9D2, GRK4, SNX29P2, PDE6C, CACNA1G, ZNF440, ATG13,
MAML3, SLC25A31, MROH7, KLHL35, CTAGE11P, PPEF2, KCNH6, USP53, CHRNB4, RAB7A, SLIT3, ACTL7A, OR10C1, LOC100127886, TRPC3, LINC02249, PGK2, BTF3P11, TUSC2, CNNM2, OSBPL7, TCL6, RAB9BP1, SLC4A10, CFAP46,
KANSL3, PIWIL2, OR11A1, HHLA2, HIVEP3, RAVER2, DENND6B, GOLGA8G, OR2H1, MROH9, EIF3E, IDUA, TLL1, PIWIL1, SPTLC3, ZNF234, SYMPK, UCN, IRF2BP1, PLA2R1, PPIA, SRD5A3, CTAGE1, RPS6, ZNF157,
CYLC2, SPTBN5, MAGEB3, MAGEB4, KCNV2, FBXO11, MAGOH2P, FBXO4, CCT8L2, HS3ST3B1, AKIRIN2-AS1, SLC68A1, TBC1D22B, NME1, IMPG1, RPL29, ITGB1, MYCNOS, PNLIPRP2, AGBL3, OPRL1, CABP2, BMP3, RAD21L1, VRK3

Down-regulated or lower (300):
ACD, ACKR5, ADAM19, ADAM20, ADAMTS8, ADARB1, AGO2, ALOX12, ALOX12B, ALOXE3, AMELY, ANKH, ANKRD26, APBA3, ARFGEF2, ARHGAP44, ARHGEF15, ASB8, ATAD5, ATP5F1D, B4GALNT1, BAZ1B, BCAP29, BCL9, BMP8B,
BPY2, BRF1, BTD, BTF3, C1orf50, CABP5, CACNA1A, CCDC30, CCDC57, CCKAR, CCND1, CCNK, CD5, CDC5L, CDK5R1, CDK5RAP2, CENPT, CEP72, CEP97, CLASP2, CLUL1, CNGB3, CNKSR2, CNP, COX5B,
CUEDC1, CXCR1, DDX24, DGCR5, DIO3, DNAH2, DNAJC4, DRICH1, DSTYK, DUS1L, ELK4, EN2, EPHX3, EPM2A, EXO5, EXPH5, F2RL3, FAM50B, FAM76A, FGF6, FLJ11710, FLT4, FN3K, FSTL4, FTSJ1,
FZD9, FZR1, G6PC2, GAS8-AS1, GJA8, GJD2, GNPTAB, GPATCH4, GPR107, GPR161, GPR21, GPR31, GPR50, GSK3A, H2BC15, H2BC3, H4C13, HCRT, HCRTR2, HLA-F-AS1, HMGB1, HTR1A, HTR1F, IDI2-AS1, IER3IP1,
IFITM3, IGHG1, IL12RB2, IL21, IL3RA, IRAK4, IRF4, ITGA9, KALRN, KCNA4, KCNAB3, KCNC3, KCNH1, KCNJ5, KCNK7, KCNQ3, KDM8, KDSR, KIR3DL3, KIR3DX1, KRI1, KRT33A, KRT38, KRT76, KRTAP5-9,
LAG3, LDB3, LENEP, LMAN1L, LMO1, LOC100128640, LOC100130331, LOC100131510, LOC100505870, LOC729799, LOC730227, LOC80054, LPAR2, MADCAM1, MAP2K5, MATN1, MCM3, MCM6, MIF, MKRN2, MT4, MTOR, MTRR, MYBBP1A, MYOZ3,
N4BP3, NAA80, NCKIPSD, NDEL1, NENF, NEUROD2, NF1, NIPAL3, NIPSNAP3B, NOL8, NPR2, NSUN5, NT5M, OCLM, ODAD2, OR12D2, OR1F2P, OR52A1, OR5I1, OR7C2, PARVB, PCDHB1, PCSK6, PDE11A, PDE4D,
PDS5A, PEMT, PGGHG, PHC3, PHF3, POLRMT, POU6F1, PPIEL, PRDM10, PRDM13, PREX2, PRKN, PRKY, PRO2012, PRPH2, PRSS53, PYGM, RAB30, RASGRF1, RBPJL, RCAN3, RERE, RFPL1S, RFPL3, RIC3,
RIF1, RNF8, RNGTT, RPA2, RPL13, RPL17, RPN1, RPS3A, RRH, RXYLT1, S100A14, SBSPON, SCNN1G, SDC1, SDHB, SEC13, SETMAR, SFXN1, SGCA, SH3BGRL3, SH3GL1, SIRPB1, SLC12A5, SLC26A10P, SLC30A5,
SLC38A2, SLC39A2, SLC45A2, SLC5A5, SLC66A1, SLC67A2, SMAD4, SNX29, SORBS1, SPIN2A, SPOUT1, SPTBN4, STEAP1B, SULT4A1, TAAR3P, TACR2, TADA3, TAS2R16, TBC1D1, TBC1D29P, TBX4, TBX6, TBXA2R, TCF20, TCP10L3,
TEX13A, TGM3, THAP11, THEMIS2, TIMELESS, TLK1, TMEM59L, TNNI3K, TOMM40, TPT1P8, TRAF3, TSPY1, TTTY14, TUBA1A, TUBA8, TUT4, ULBP1, UNC93A, URB1, USP22, UTY, VN1R1, VPS45, WNT16, WNT8B,
YWHAH-AS1, YY1, ZDHHC18, ZFAND1, ZFP30, ZFP64, ZFR2, ZIC4, ZMYM4, ZNF135, ZNF146, ZNF197, ZNF208, ZNF215, ZNF235, ZNF250, ZNF254, ZNF571, ZNF667, ZNF76, ZNF79, ZNF821, ZNRF4, ZSCAN26, ZZEF1
